Organism: Homo sapiens
Source: Harmonizome dataset Carcinogenome Chemical Perturbation Carcinogenicity Signatures
Set type: small molecule perturbation
Association: gene-small molecule perturbation associations by differential expression of gene following small molecule perturbation
Measurement: gene expression by L1000 assay

Increased expression (273):
CDPF1, DDB2, WIF1, LRPAP1, MYL9, PTGS2, RGS2, INPP1, FHL2, P4HTM, SESN1, DNAJB2, FDXR, POLD4, PDLIM1, RAP1GAP2, TERF2IP, PHLDA3, DAPP1, IL4R, KLHL21, GABARAPL1, ABCB6, NISCH, LRP10,
FAT1, TCEAL4, IP6K2, CALCOCO1, MBD1, AEN, ATF3, NFS1, TRIM22, TUFT1, ITPKC, PRKRIP1, ACTA2, ZNF212, TMEM40, ZRSR2, KHDC4, CSRNP2, ANXA8L1, BLCAP, UBE2Q1, ERCC3, SSH3, DYNLT3, SKIC2,
TXLNA, H2BC21, KIF3B, ZFC3H1, GDF15, INPPL1, BICRA, GDI1, TMEM134, DUSP8, COQ10B, LSP1, CAMTA2, PMAIP1, ZNF79, TRIB1, UBXN6, APOBEC3C, TIGAR, EPHA2, PLK3, ZNF692, CCDC92, NBEAL2, CBR4,
CDIP1, TFE3, GPR87, FBXO2, TEX14, MXD4, FAM53C, CDK5RAP1, PLEK, CIC, ARMCX3, LIF, RGL2, KDM5C, TOMM34, OPLAH, ANKRA2, ZNF446, BECN1, HDLBP, AMOTL2, STAMBP, ORAI3, CEL, TBK1,
NFKBIE, DNASE1L1, EPS8L2, ULK1, PPP1R13L, ZC3H12A, GSAP, PLEKHM2, RBM41, ATOSB, HLA-C, PHKA2, ZNF562, RAB4B, BSDC1, XYLT2, ATG2A, IRF6, CHIC2, TNFSF12, FHIP2B, NCDN, SLC25A22, PTPRE, ARAP1,
BTG2, GMEB2, SEC31B, NIT1, ABCA2, TSPYL2, CRELD1, ARID5B, RNF10, EDN1, MAPKBP1, LY6G6F-LY6G6D, UBAP1, TICAM1, GRN, MAP3K14, ZNF324, CREB5, OSBPL2, EOLA1, YPEL5, DMWD, SDC4, STK38L, PITPNM1,
GADD45A, PIGG, ZIM3, ARID3B, TOP1, YIPF3, KEAP1, FBXL12, GOLGB1, DKK3, CHPF2, ARFGAP1, RAB11FIP5, GTF2B, PICK1, ECH1, AGAP4, PCGF3, H2AC6, ABL2, ZNF671, ELMO2, HDAC7, DUSP11, PLD3,
CYB5R2, ATG4B, PRKX, TUBG2, SMPD4, SPATA20, PERP, AP1G2, MYD88, EHD1, IDUA, FAM168B, PTPN1, RMC1, PLXNB2, GAK, BBS1, FILIP1L, LOC122526780, NAA60, ACTMAP, CAPN10, G0S2, CLTB, PCNP,
GPR153, ENTPD3, EHD3, SHARPIN, ZNF219, ACADVL, BCORL1, FBXW7, PNKP, HIF1AN, SETD1A, OPTN, IER5, ZNF548, OFD1, SOX4, CLBA1, GPR143, CHD8, STK25, P4HA2, FAN1, RAB21, GALNS, LUZP1,
NSG1, MKNK1, CRLF2, CTF1, IFI27, CIRBP, CDC16, RNF44, PI4K2A, PLCH2, PIWIL2, BCL2L2, BSCL2, PGF, ZMAT3, PDCD4, DDX42, PPP2R5B, KIF13B, ISCU, INTS3, CPEB1, TMEM59, SPATA2, PELI1,
RABGEF1, ERCC5, REC8, GAA, ABCC10, PXDC1, CCS, TNIP2, AICDA, SPAG16, ZNF211, KIAA1614, MOSPD1, FAM131A, GIT1, SGSM2, PGPEP1, SERTAD3, CUL7, PPP2R2D, PMS2, DUSP14, HECTD3

Decreased expression (335):
CDC20, CCNB2, CDK1, CCNA2, TOP2A, ASPM, MAD2L1, KIF14, MELK, PLK1, DCK, NUSAP1, DEPDC1, HJURP, BIRC5, SPC25, DLGAP5, TTK, ATAD2, POLE2, ELOVL6, KIF4A, CDC25B, MCM10, PSMG1,
GPHN, CENPN, CENPA, NEK2, HACD3, STMN1, KIF18A, PBK, DDIT4, GINS2, CDCA3, PARP1, OIP5, PTGES3, MCM6, CDKN3, HMGB2, TPX2, TRIP13, CD58, EXO1, HMMR, PIMREG, MANEA, KIF15,
RACGAP1, COG7, KIF23, UBE2C, ERCC6L, CHRNA5, RRM2, PRC1, TARBP1, FBXO5, PSRC1, MKI67, KPNA2, KIF11, LMNB1, KIF20A, NCAPH, CENPU, CDC25C, PARPBP, EXOC5, CDC45, TMEM38B, GABPA, NETO2,
PDSS1, DTL, TIMM9, CHEK1, CREG1, PTTG1, CENPX, HOXB9, FIRRM, EPB41L2, FXN, RPS5, RAB23, POLA2, NCAPG2, UCHL5, MIS18A, TIPIN, VRK1, PLK4, LBR, CENPF, CDCA8, EML4, PGM1,
TSPAN3, VPS28, MCM4, NEIL3, VDAC1, ALG3, CCNB1, PKIG, MSRA, TMPO, H2AZ1, ZWINT, WDHD1, SKA1, CISD1, TACC3, MYC, EZH2, HMGB1, POLR3K, KIAA0586, MRPL35, FOXM1, CENPM, CD96,
ZMYM1, SPAG5, RFC3, NDUFAF4, MTHFD1, NDC80, LANCL2, GCSH, SLC25A40, DHFR, NDC1, HMGN4, PSMB3, ADPRM, CHAF1B, FANCI, EPHB2, TAF9B, PSMA3, RB1, MAPK1, TMEM267, GEMIN2, BRCA1, CLIC4,
TOMM22, CEP55, FAM216A, CALU, ADI1, SNRPA, ZWILCH, DMAC2L, CENPE, ANP32B, LSM2, SERPINA3, ARL6IP1, RMI1, MAP3K2, UTP20, RBMX, LSM3, MCM3, BUB1, PHOSPHO2-KLHL23, IPO5, XYLT1, RNF144A, EIF4EBP1,
MCM5, AGPS, CKS2, CENPI, PRSS2, DBF4, NUP37, ARHGAP11A, TMEM123, OXCT1, SMC4, PDK4, IARS1, ANP32E, ASF1B, CKS1B, ABCE1, IPO7, COLGALT1, HSPA8, CKAP2, TMX1, CSRP2, NUS1, CDK4,
CDC6, RPP40, SHCBP1, PCLAF, BCAP29, BORA, RBBP4, PHTF2, MRPL12, NTAQ1, NAV3, LSM6, VPS26C, RPRD1A, BFAR, FOXN2, CCT6A, NSMCE4A, WDR12, BPNT2, POLR1F, HSD17B11, ID3, SLC7A11, BOP1,
GATC, DONSON, NUBP2, EIPR1, RANBP1, PHGDH, RHOBTB3, SORD, SLC31A1, MCM7, CYP2R1, FXYD5, ATF6, RPA3, UBIAD1, CDK2, C1QBP, POP5, KIF18B, GART, KDELR1, GINS1, PSAT1, PWP1, QRSL1,
GUF1, CYCS, IQGAP2, SCYL2, SLC35F2, HPRT1, NUDT21, SEC13, PAGR1, PCDHGA3, STX17, HSPD1, SIGMAR1, AURKA, USP39, RAB5C, TGFBR2, CYP20A1, MCMBP, GDI2, ATG5, FKBP5, NQO1, CPAP, NFIL3,
DSCC1, TMEM100, CAVIN2, TMEM109, TMEM209, NUP205, CASP8AP2, GGH, PDE3B, TDP1, NCAPG, GLRX5, GTF2A2, SMARCC1, LMAN1, MPZL1, ZNF428, CHURC1-FNTB, RBM28, PEBP1, RPL26L1, SOX11, SP8, TMEM50B, ANAPC10,
TCTA, CBR3, CORO1C, ANAPC15, G3BP1, DEK, ADAM15, TMEM135, POLR3G, CCNF, CDK6, CTNNAL1, KCTD20, MLLT10, MAP3K5, UNG, ENO1, SMYD5, STIL, PRKDC, NUP93, RNF130, GPSM2, SSBP2, MYBL2,
NARS2, BIRC2, CRLF3, PRMT1, TK1, RMND1, CNIH1, NCOA3, SRSF3, CEP83

Gene set: CRCGN015_MCF10A_48H:M23
4-nitropyrene 33.98 um perturbation at 48 h in MCF10A (Carcinogenome)
